CPC017 A549 6H-BRD-K62310379 (fluticasone propionate)-10.0
Homo sapiens, Enrichr library LINCS L1000 Chem Pert

Set type: genes differentially expressed after treatment with a drug or compound
Resource: https://clue.io/

Up-regulated or higher (87):
- ABAT (4-aminobutyrate aminotransferase)
- ADH5 (alcohol dehydrogenase 5 (class III), chi polypeptide)
- ADRA2B (adrenoceptor alpha 2B)
- ADRB3 (adrenoceptor beta 3)
- ALDH1A3 (aldehyde dehydrogenase 1 family member A3)
- ALDOB (aldolase, fructose-bisphosphate B)
- AMDHD2 (amidohydrolase domain containing 2)
- ANP32A (acidic nuclear phosphoprotein 32 family member A)
- ANXA2P2 (annexin A2 pseudogene 2)
- APC (APC regulator of Wnt signaling pathway)
- APOBEC3A (apolipoprotein B mRNA editing enzyme catalytic subunit 3A)
- ARFIP1 (ARF interacting protein 1)
- ARFIP2 (ARF interacting protein 2)
- ARHGAP33 (Rho GTPase activating protein 33)
- ARID5B (AT-rich interaction domain 5B)
- ARMH3 (armadillo like helical domain containing 3)
- ARSL (arylsulfatase L)
- ASPH (aspartate beta-hydroxylase)
- ATF4 (activating transcription factor 4)
- ATF7IP (activating transcription factor 7 interacting protein)
- ATP6V0E1 (ATPase H+ transporting V0 subunit e1)
- AURKA (aurora kinase A)
- B4GALT7 (beta-1,4-galactosyltransferase 7)
- BACH1 (BTB domain and CNC homolog 1)
- BCL6 (BCL6 transcription repressor)
- BPESC1 (blepharophimosis, epicanthus inversus and ptosis candidate 1)
- BTBD2 (BTB domain containing 2)
- BUB1 (BUB1 mitotic checkpoint serine/threonine kinase)
- C11orf71 (chromosome 11 open reading frame 71)
- CACNG4 (calcium voltage-gated channel auxiliary subunit gamma 4)
- CACNG5 (calcium voltage-gated channel auxiliary subunit gamma 5)
- CASP6 (caspase 6)
- CCDC144A (coiled-coil domain containing 144A)
- CCDC33 (coiled-coil domain containing 33)
- CCDC40 (coiled-coil domain 40 molecular ruler complex subunit)
- CCDC59 (coiled-coil domain containing 59)
- CCKBR (cholecystokinin B receptor)
- CCNB2 (cyclin B2)
- CD4 (CD4 molecule)
- CD6 (CD6 molecule)
- CDH2 (cadherin 2)
- CELA2B (chymotrypsin like elastase 2B)
- CGREF1 (cell growth regulator with EF-hand domain 1)
- CLDN18 (claudin 18)
- CTSE (cathepsin E)
- CYTH1 (cytohesin 1)
- DCAF6 (DDB1 and CUL4 associated factor 6)
- DCP1A (decapping mRNA 1A)
- DENR (density regulated re-initiation and release factor)
- DNASE2 (deoxyribonuclease 2, lysosomal)
- EDEM3 (ER degradation enhancing alpha-mannosidase like protein 3)
- EIF3M (eukaryotic translation initiation factor 3 subunit M)
- EIF5B (eukaryotic translation initiation factor 5B)
- ELOC (elongin C)
- EPHA3 (EPH receptor A3)
- ERG (ETS transcription factor ERG)
- ERG28 (ergosterol biosynthesis 28 homolog)
- FRZB (frizzled related protein)
- GLP2R (glucagon like peptide 2 receptor)
- GORASP2 (golgi reassembly stacking protein 2)
- GPER1 (G protein-coupled estrogen receptor 1)
- GYPA (glycophorin A (MNS blood group))
- HBS1L (HBS1 like translational GTPase)
- HNF1A (HNF1 homeobox A)
- HS3ST3A1 (heparan sulfate-glucosamine 3-sulfotransferase 3A1)
- ITGBL1 (integrin subunit beta like 1)
- KLF3-AS1 (KLF3 antisense RNA 1)
- KPNA1 (karyopherin subunit alpha 1)
- LAP3 (leucine aminopeptidase 3)
- LGI1 (leucine rich glioma inactivated 1)
- LPCAT4 (lysophosphatidylcholine acyltransferase 4)
- LST1 (leukocyte specific transcript 1)
- NPAS2 (neuronal PAS domain protein 2)
- OR10J1 (olfactory receptor family 10 subfamily J member 1)
- PLS1 (plastin 1)
- PRCP (prolylcarboxypeptidase)
- PRDX1 (peroxiredoxin 1)
- PTPRF (protein tyrosine phosphatase receptor type F)
- RRN3 (RNA polymerase I transcription factor RRN3)
- SLC5A6 (solute carrier family 5 member 6)
- SNTB2 (syntrophin beta 2)
- SORBS3 (sorbin and SH3 domain containing 3)
- TIPARP (TCDD inducible poly(ADP-ribose) polymerase)
- TRIM13 (tripartite motif containing 13)
- UBQLN2 (ubiquilin 2)
- XIST (X inactive specific transcript)
- ZNF451 (zinc finger protein 451)

Down-regulated or lower (74):
- ABCA5 (ATP binding cassette subfamily A member 5)
- ABCA6 (ATP binding cassette subfamily A member 6)
- AGPAT4 (1-acylglycerol-3-phosphate O-acyltransferase 4)
- AKT1 (AKT serine/threonine kinase 1)
- ALDOB (aldolase, fructose-bisphosphate B)
- AOX1 (aldehyde oxidase 1)
- ARF6 (ARF GTPase 6)
- ASMT (acetylserotonin O-methyltransferase)
- ATN1 (atrophin 1)
- ATXN7L1 (ataxin 7 like 1)
- BHLHE40 (basic helix-loop-helix family member e40)
- CACNA1I (calcium voltage-gated channel subunit alpha1 I)
- CARMIL1 (capping protein regulator and myosin 1 linker 1)
- CD164 (CD164 molecule)
- CD81 (CD81 molecule)
- CDHR1 (cadherin related family member 1)
- CDK1 (cyclin dependent kinase 1)
- CDKN2D (cyclin dependent kinase inhibitor 2D)
- CFAP68 (cilia and flagella associated protein 68)
- CLDN7 (claudin 7)
- COX7A2 (cytochrome c oxidase subunit 7A2)
- COX7B (cytochrome c oxidase subunit 7B)
- CREM (cAMP responsive element modulator)
- CUL4B (cullin 4B)
- DHX38 (DEAH-box helicase 38)
- DNPH1 (2'-deoxynucleoside 5'-phosphate N-hydrolase 1)
- DPF2 (double PHD fingers 2)
- DPY19L2P2 (DPY19L2 pseudogene 2)
- EHD3 (EH domain containing 3)
- FDFT1 (farnesyl-diphosphate farnesyltransferase 1)
- GABRP (gamma-aminobutyric acid type A receptor subunit pi)
- GAPDH (glyceraldehyde-3-phosphate dehydrogenase)
- GTF2E2 (general transcription factor IIE subunit 2)
- GYG2 (glycogenin 2)
- GYS1 (glycogen synthase 1)
- H2BC8 (H2B clustered histone 8)
- HSPA13 (heat shock protein family A (Hsp70) member 13)
- HSPA1A (heat shock protein family A (Hsp70) member 1A)
- IGF1R (insulin like growth factor 1 receptor)
- IL20RA (interleukin 20 receptor subunit alpha)
- INO80B (INO80 complex subunit B)
- IPO9 (importin 9)
- ITCH (itchy E3 ubiquitin protein ligase)
- ITGB2 (integrin subunit beta 2)
- KCND3 (potassium voltage-gated channel subfamily D member 3)
- KNOP1 (lysine rich nucleolar protein 1)
- KRT31 (keratin 31)
- LHCGR (luteinizing hormone/choriogonadotropin receptor)
- MRPL15 (mitochondrial ribosomal protein L15)
- NPC1 (NPC intracellular cholesterol transporter 1)
- NPR2 (natriuretic peptide receptor 2)
- NR3C1 (nuclear receptor subfamily 3 group C member 1)
- PGGT1B (protein geranylgeranyltransferase type I subunit beta)
- PLSCR2 (phospholipid scramblase 2)
- PPP2R5D (protein phosphatase 2 regulatory subunit B'delta)
- PROS1 (protein S)
- PRPF18 (pre-mRNA processing factor 18)
- PSMG1 (proteasome assembly chaperone 1)
- PTK2B (protein tyrosine kinase 2 beta)
- PWP1 (PWP1 homolog, endonuclein)
- PYY (peptide YY)
- RAC2 (Rac family small GTPase 2)
- RNASEH2A (ribonuclease H2 subunit A)
- SH3BP5 (SH3 domain binding protein 5)
- SLC29A1 (solute carrier family 29 member 1 (Augustine blood group))
- SNHG20 (small nucleolar RNA host gene 20)
- SYK (spleen associated tyrosine kinase)
- TAX1BP3 (Tax1 binding protein 3)
- TLE6 (TLE family member 6, subcortical maternal complex member)
- UBE3C (ubiquitin protein ligase E3C)
- XBP1 (X-box binding protein 1)
- ZNF512B (zinc finger protein 512B)
- ZNF821 (zinc finger protein 821)
- ZXDC (ZXD family zinc finger C)
